Organism: Homo sapiens
Source: Enrichr library LINCS L1000 Chem Pert
Set type: genes differentially expressed after treatment with a drug or compound
Resource: https://clue.io/

Up-regulated or higher (62):
ATRX APMAP PGGT1B CAV2 KPNB1 BIN3-IT1 RRP12 GNAI3 NAV2 TAF6 DSN1 NOTCH1 NR0B1 HLA-DRA AKAP13 GOLT1B SPICE1 NPAS2 ABL1 HUNK HSPA13 DR1 PTPN21 SLC27A3 OLFML2B
ZWINT TUBB6 C6orf62 NOX4 LHCGR ABCA5 DLEC1 KCNK7 DICER1 ZNF365 HUS1 ERVMER34-1 ABI2 USP7 AHCYL2 ABHD5 DIMT1 CCT8 IL12A NR0B2 CPNE6 APOA1 LAMC3 CFAP45 TGM2
GGA2 MVB12B CDC14B AKR1C3 NRP1 ZWILCH BARX1 PGAM1 OGFRL1 SYT11 F10 CLCN7

Down-regulated or lower (29):
AKT1 ALDH9A1 ALDOA ASGR2 BMP2K BRD4 CASP3 CDC25B CDV3 CLEC1B EDNRB FFAR2 GABRR2 GGA1 GINS1 HOOK1 IARS2 KLHL21 MAPKBP1 MRPL19 MYL9 PKLR PTPRF RFX5 SLC22A1
SOX11 TICAM1 TOP2A VPS72

Gene list: CPC006 HEC108 6H-ku 0060648 trihydrochloride-10.0
